CBS
Homo sapiens, Harmonizome dataset CM4AI KOLF21J CRISPRi Gene Perturbation Atlas

cystathionine-beta-synthase. The protein encoded by this gene acts as a homotetramer to catalyze the conversion of homocysteine to cystathionine, the first step in the transsulfuration pathway. The encoded protein is allosterically activated by adenosyl-methionine and uses pyridoxal phosphate as a cofactor. Defects in this gene can cause cystathionine beta-synthase deficiency (CBSD), which can lead to homocystinuria. Multiple alternatively spliced transcript variants have been found for this gene. [provided by RefSeq, May 2010] (NCBI Entrez Gene Database, 875)

Set type: gene perturbation
Association: gene-gene perturbation associations by differential expression of gene A following perturbation of gene B
Measurement: gene expression by RNA-seq

Increased expression (252):
CAGE1, LCAT, DAW1, ZNF285, HTR1B, COL20A1, IL40, GJB1, EMILIN1, AKAP3, APOA1, MYT1L, PRCD, ATP2B3, C2CD4B, MPPED1, ARSL, SLC22A6, ETV2, SSUH2, DES, HLA-DMB, UBA7, FGF4, PTPRQ,
SPNS2, LOX, NTRK1, HTR6, SCG2, SLC26A8, SBK3, AKR7L, GPR75, FER1L6, BCAR1, CFHR3, SBSN, XPNPEP2, TMPRSS11D, FBXL8, CUTC, LMAN2, LYNX1, POSTN, TRPV3, RAPSN, RLN3, CAAP1, COPZ1,
GNRH2, OXT, DIO3, TAL2, GYPB, CIITA, CABP4, CYP2E1, HCRTR1, ZNF467, MLST8, PKD1L1, DDO, ATG13, DRAM1, TUBB8, CIART, CIMIP2B, CCDC198, TCIM, SMIM38, CFAP65, EIF2S3B, FKBP6, CAPN2,
PNLIPRP2, PIP5K1B, SPRR2F, SMLR1, PLAAT2, CARMIL3, CIMAP2, LOC114841035, CIMAP1D, H4C15, LHFPL7, MUCL3, LRMDA, TERB1, VXN, TAFA3, SPATA46, SLC2A7, XKR3, ACTA1, ZSWIM2, CLDN9, LTBP2, ARL5C, RHOXF2,
PRB4, KLHL33, ACOT1, AAK1, TBX22, TMEM235, TLR4, IMPG1, LEKR1, TBC1D9, FAM107A, DLK2, NPIPB8, OR10AG1, PLEK2, FMR1NB, TIMM10, TIFA, SYCP2, TECRL, HCRT, AQP5, OR10R2, KLF4, KAZALD1,
OAZ3, HPX, TRADD, CD53, TAF7L, APOC4, CST4, DNAH12, PRRX1, LPAR5, TMIGD3, ECM1, AGR2, PRSS57, ZNF671, CPZ, KCNK3, MYADML2, SHOX2, PSKH2, MAB21L1, SLC25A34, CAPSL, MSMP, GPR142,
SERPINB4, KCNA7, GAS2L2, WNT10B, LRRN4, FBXO10, ADRA2A, TMPPE, HIGD2B, RSPH10B, MCCD1, VWA3A, TEX19, C10orf53, THBD, ZCCHC12, ZEB1, C20orf144, SLC4A1, DND1, SLC22A24, LGALS2, PCDHGA12, PRSS21, SNAI2,
SOST, FAM9B, PITX1, PSTPIP1, ALDH1A2, LCK, RNASEL, ZNF648, CPLX4, CPLX3, OVCH2, HMX3, SLC10A5, LEP, CAMK1G, OTOL1, TMEM215, NUTM2D, CD80, ROM1, RCC2, PLGLB2, POTEI, TRPM2, LAMP3,
ZNF534, ABCD2, PTPN7, WBP2NL, EPS8, CNOT6L, NVL, MOSPD3, KCNG1, GPR149, DMGDH, TPI1, PSMC5, IGSF22, ABI3BP, NLRP2, PPM1B, LRATD1, MRPL48, TAGLN, TSPAN7, YPEL4, MCM8, SPDYA, TWSG1,
CHMP1B, PPARA, TRIQK, ZKSCAN4, ARHGEF11, CAMTA2, PKP2, RPL22, GLI4, BBS4, RFC1, FUNDC2, POLQ, TTC28, PPP1R18, COL2A1, DHRS3, HYOU1, LMO3, CNPPD1, TMA16, STRN4, NSUN7, CCDC74A, CENPE,
DYSF, LYAR

Decreased expression (101):
CCL28, PPP1R1B, SLA2, ELAPOR1, RWDD2A, MTLN, MAN2A2, FOXI3, DENR, NLRP1, CACNA1G, GFPT2, AGBL1, CLCNKB, PCDHB13, GEMIN7, DEGS2, IFIT1, HAUS1, SIRT7, EFNA1, DIO1, SBF2, HSD3B7, PCDHB4,
JOSD1, PLA2G15, CAPN11, PCDHA3, PCDHB11, BBS5, ZC3H11C, YIPF4, DYNLT3, KLHDC8A, ESS2, PLPPR4, CCDC71, H4C12, EVI2A, ARFRP1, PCDH17, SPEF2, SPDYE16, FAM78B, NGFR, THOC7, RSAD2, RAB40A, CNTN3,
CBS, ARG1, SF3B6, SUSD5, SFN, IDNK, LHX8, KRR1, KLHL13, ZC3H4, ZNF22, LIPE, LUC7L2, SERPINB6, VPS29, WDR86, ESYT3, SMIM10L2B, RPS12, TOR4A, EXOSC3, AEBP2, RBM3, TRIOBP, A2M,
PSMB5, IGSF9, SMTN, SNTG2, NDRG2, FMNL3, ADIPOR1, ATRAID, TMEM154, ATP9A, NAV2, H2BC21, ZSCAN25, ALDH9A1, GALNT17, BTAF1, IFI6, SLC66A1, LXN, MARCHF2, ZBTB10, SS18L2, RAI1, COTL1, ATP8B3,
CACNG6
